Organism: Mus musculus
Source: Enrichr library Gene Perturbations from GEO
Set type: genes differentially expressed after knockdown, knockout, mutation or overexpression of the named gene
Resource: http://www.ncbi.nlm.nih.gov/geo/

Up-regulated or higher (198):
Amhr2, Ctnnb1, Gm16374, Gm5805, Rpl21, Cyc1, Eif4a1, Rpl7, Cyb5a, Rps27l, Cd81, LOC100505088, Rps23, Slc25a5, Rpl17-ps10, Psap, Gsta4, Rbbp7, Gm10269, Rpl39, Rpl34, Gja1, Rbp1, Akr1b8, Dazl,
GM3601, Nxf3, Hsd3b1, Rpl28, Oat, Gstm1, Ldhb, Gatm, Clu, Cycs, Cldn11, Hsp90ab1, Rplp1, Rps19, Akr1b1, Prdx1, Myl9, Mgp, Hadh, Sqstm1, Tmem184a, Rps12, Rps18-ps6, Slc25a4, Gapdh,
Ndufb11, Gm10268, Pwwp3b, Rps16-ps2, Bex1, H2ac23, Hdac6, Mdh2, Rpl36a, Srsf5, Rpl23a, Actb, LOC630855, Tnni3, Rpl23, Fth1, Atp5mc3, Hnrnpa2b1, Dbi, Rpl3, 1200015M12Rik, Fbl, Psma7, Rpl10a, Coxfa4,
Magec2, Cdc42, Tex101, Uba52, Tmem114, Cfl1, Ndfip1, Gm5526, Smpx, Gm14226, Dek, Tubb5, Rpl17, Sumo2, Rpl22, Gstm6, Hbb-b1, Rpl10, Ptgr1, Cst3, Tuba1b, Anapc5, Oaz1-ps, Hmgn1, Eif4a2,
Rps27a, Rps21, Rps6-ps4, Chchd2, Gm13430, Magoh, Rplp2, AU015836, Polr2b, Hmgb1, Ubc, Gm8225, Cstdc1, Rps3a1, Rpl35a, Mgst1, Snrpe, Akr1a1, Rps11, Elovl5, Rps29, P4hb, Marcksl1, Ndufa1, Vim,
Rpl7a, Rpl35, Abhd4, Ptma, Tuba1a, Rps10, Rpl14, Inha, Nckap1, Hmgn2-ps1, Gstm2, Sycp3, Tmsb4x, Hspd1, Hba-a2, Hmgb3, Fam236e, Prdx3, Rbmy, Nme2, Cpe, Defb19, Ppib, Oaz1, Rps24,
Chchd10, Aard, Rps4x, Rpl19, Hspa8, Qdpr, Paip2, Gm4076, Gm6402, Laptm4b, Rps2, Tceal9, S100a11, Rpl6, Col3a1, Sparc, Rpl27a, Basp1, Rps8, Ppp1ca, Morf4l2, Gm11847, Dstn, Lonrf3, Rnaset2a,
Klhl23, Ube2e1, Sin3b, Rpl14-ps1, E430024C06RIK, Rpl38, Aldh1a1, Cox6b1, Lgals1, LOC100044627, Cst9, Rpl18a, Rps5, Maged1, Pgrmc1, Cst12, GM19420, Nedd4, Rps12-ps24, Gm10335, Dmrt1, Rheb, Rpl4

Down-regulated or lower (402):
Mns1, Fhl5, Itgae, Lrwd1, 4933406F09Rik, Gm16405, 1700013D24Rik, Misfa, Mad2l2, Kpna2, Slc22a16, Taf9, Pdcl2, Efhc1, Larp7, Tuba3a, Ankrd54, H2ac18, Rimbp3, Cimip4, Cfap68, Capza3, Tmbim7, Tsacc, Cfap161,
Hsbp1, Arrdc5, Egln2, Cfap299, Tmsb10, Tcp1, Ppp1r11, BC051142, Selenow, Lrrc46, Zmynd10, Cetn4, Dynlrb2, BC100451, Tssk2, Tcea2, Mroh4, Tmco2, Hdgfl1, Tsnaxip1, Dnaaf1, Ndufb11b, Tcfl5, Wfdc15a, Ggnbp1,
1700006J14Rik, Dpy19l2, Oscp1, Psmc3, 1700010D01Rik, Phospho2, Marchf11, Znhit2, 1700019M22Rik, Tesk1, Armc3, Spmip10, Haus1, Tex22, Lypd4, Lancl1, Gm4871, Spesp1, Gapdhs, Zpbp2, Prm2, Pacrg, Gpx4, Actl7b, Glt8d1,
Qrich1, Irgc, Speer1h, Cdkn3, Adam2, Slc16a7, Zpbp, 4931408D14Rik, 9530057J20Rik, Nup50l, 1700012B07Rik, Mdh1b, Cox6b2, Ldha, Nscme3l, Odf1, Adam3, 1700010B08Rik, Gm14632, Smcp, Ccer1, C1qtnf4, Ldhal6b, Jkampl, Prss39,
Pfn4, Spaca1, Cct6b, Usp1, Pom121l2, Lrrc34, Tekt3, Ngly1, 0710001D07Rik, Hagh, Fbp1, Gm20777, Rrp1, Rnaseh2a, Cfap97, Srp14, Spink2, Phpt1, Akap4, Nudt18, Ift70a2, Fhl4, Stard6, Sertad4b, Sord,
Gtsf1l, Klhl10, Cyct, Adam5, Tbpl1, Toporsl, Coil, Ube2u, Kif2b, Gk2, Phf7, 1700010I14Rik, Syngr4, Ak8, Iqcf3, Adam32, 2610318N02Rik, Hspa2, Mrpl39, Ddt, Nme5, Rsph1, 1700110I01Rik, Pebp1, Phkg2,
Enkur, Prss59, Pabpc2, Acrv1, Allc, Saxo4, Papolb, Pgam2, Ropn1l, 1700019A02Rik, Lrrc63, Pgk2, Pdha2, Nudt4, Usp2, Cox7b2, Gtf2a1l, Ndufaf3, Ccdc136, Cabcoco1, Nlrp14, Ybx3, Gsg1, Pam16, Tmem97,
Serf1, Nphp1, Tex36, Rbakdn, Smco2, Cenpv, Fam50b, Rasl2-9, Gm20747, Cetn1, Lrrc23, Qrich2, Arl3, Spa17, Cfap206, Efcab6, Spag6, Bbof1, 4930544G11Rik, Efhd1, Pgp, Spata33, Bcap29, Lrrc27, Cfap184,
Tex29, Dynlt2a3, Cimip1, Rwdd2a, Ruvbl2, Cage1, Hspb9, Myl10, Tekt4, Cfap95, 1700113H08Rik, Tulp2, Stt3b, Morn5, Prdx6b, Garin5a, Gtsf1, Gsto2, Gstm5, Septin12, Ubl7, Tmem225, Pdzd9, Med9os, Cfap263,
Cfap36, Rnf151, Tnp1, 1700028J19Rik, Trim69, Rnf19a, Pbp2, 4930449C09Rik, Crisp2, Chrac1, Spata4, Morn2, Clec2m, Dbil5, Nt5c1b, 1700012B09Rik, Ift140, Tekt2, 1700097M23Rik, Efcab10, Pabpc6, Asrgl1, Tssk1, Dyrk3, Cdc42ep3,
Hsf5, Slc2a5, Tcp10b, Psmc3ip, Fam229b, Bscl2, Akap3, Lyar, Ift43, Pierce2, Asnsd1, Ncbp1, Cox7a2, Rangrf, 1700129C05Rik, Scp2d1, Gm7444, Rdh11, 1700066D14Rik, Plaat5, Lkaaear1, Taf9-ps, Dnajc15, Tekt1, Acyp1,
Dnajb13, Tuba3b, Coxfa4l3, Rpl39l, Spcs1, Clgn, Gm20621, Pbk, Spata31f1b, Morc2b, Adad1, BC049762, Gm5617, Dynlt2b, Odf4, Dnah7b, Ssmem1, 1700018B24Rik, Ldhc, Plaat1, Cabyr, Limd2, Ccdc181, Hmgb4, Gkap1,
Slc2a3, Stat4, Mesp1, Ppp3r2, 1700001L05Rik, Csnk2b, Spata1, Shcbp1l, Ybx2, Prm1, Meig1, Nxt1, Dnajc5b, Cypt12, Tnp2, Rsph3b, Ropn1, Rnls, Agbl5, Spz1, Mpi, Stk33, Dnajb1, Cox8c, Pwwp3a,
Stag3, 1700067P10Rik, Gykl1, Dnajb3, Elof1, Ptpn20, Mea1, 1700029F12Rik, Dnajc5g, Capza1, Vps26a, Haspin, Cklf, Acot7, Rpa1, Efcab9, Prps1l1, Sprtn, Ddx25, Gm10375, Slco6c1, Cct7, Spata19, Gpr160, H1f9,
Cfap126, Eid3, Spaca9, Tdrg1, Syce1, Vdac2, 1700003E24Rik, Dnah8, Tcp11, Cmtm2a, Mlf1, Pebp4, Dynlt1a, Ptchd3, Cmtm2b, Stpg4, Catsperz, LOC100504120, Znhit1, Ube2d2b, Fabp9, Aven, Zc3h14, Insl6, Ppm1g,
1700018F24Rik, Ccnb2, Spmip5, Ift74, Taf7l2, Gm5142, 1700009N14Rik, Mzt2, Ccdc38, Gm128, Creb3l4, Kif9, Atp8b3, Ttc29, Dmrtb1, Glipr1l1, Dkkl1, Ppp1r14bl, Tcp10a, Txnrd3, Dap3, 1700008F19Rik, Mael, Acr, Kiz,
Spata21, Ubb-ps

Gene list: UBB KO mouse GSE27568 sample 523
Study: GSE27568
